Up-regulated Genes In Cortex Of 10 Mon HD Q140 Mice Vs Q20 GSE78272
Homo sapiens, Enrichr library HDSigDB Human 2021

Study: GSE78272
Set type: gene signatures collected for Huntington's disease research
Resource: https://www.hdinhd.org/

Genes (295):
ABCB1, ACTA2, ACTR1A, ACY3, AEBP1, AK1, AKR1A1, ALDH1A2, ALDOA, ALX4, AMER3, ANPEP, ANTXR2, ANXA1, AOX3P, AP2M1, APOD, ARSB, ATP6V1G2, AZIN2, BARX2, BCHE, BCL7B, BDH1, BGN,
BID, BMERB1, BMP5, BMP6, BMX, C1QTNF1, C2, CA13, CCS, CD151, CD74, CDH1, CDH10, CDH18, CEND1, CFAP251, CFH, CHDH, CIART, COCH, COL1A2, COL3A1, COL9A2, COLEC12, COPS7A,
COQ10A, CP, CPED1, CRABP2, CSRNP2, CTSL, CTSV, CUEDC2, CWC27, CYP1B1, CYP4X1, DACT2, DCDC2, DCTN2, DCTN6, DRC1, DUSP16, DYRK3, E2F2, EFEMP1, EMP3, ENPP6, ERCC3, EXTL2, FABP3,
FAM180A, FAT4, FBN1, FBXO16, FBXO6, FGF10, FGFBP1, FGL2, FKBP1B, FLNC, FLOT1, FLOT2, FLYWCH1, FMOD, FOXC2, FXYD6, FXYD6P3, FYRD1, GABARAPL1, GABARAPL3, GALNT11, GBP1, GBP2, GBP3, GJB2,
GNG11, GNG3, GPD1L, GREB1L, GSTM1, GSTM2, GSTM5, GSTT1, GYPC, HLA-DQA1, HLA-DQA2, HLA-DQB1, HLA-DQB2, HLA-DRB1, HLA-DRB3, HLA-DRB4, HLA-DRB5, HTR5A, HUNK, IFITM1, IFITM2, IFITM3, IRGM, ISCU, ISLR,
ITIH2, KCNC4, KCNJ3, KIF18A, KLC1, LAMA4, LEPR, LOX, LRFN5, LRRC4C, LRSAM1, LUM, MAP1LC3A, MAP3K21, MARCHF1, MB21D2, MEF2C, MET, MFAP4, MGP, MGRN1, MIR22HG, MLIP, MPZL2, MRC1,
MRC2, MRGPRF, MRNIP, MTMR7, MYH11, MYL9, MYOC, MZT2A, MZT2B, NICN1, NINL, NIPSNAP1, NTSR1, NUDCD3, NUDT4, OGN, OLFM2, OLFML2A, OMD, OPTN, OSR1, PARM1, PCYOX1, PDE1A, PDK2,
PHYHIP, PINK1, PLSCR1, POC1A, POLR2A, POLR2F, PPP2R1A, PPP5C, PRDM8, PRG4, PRKACB, PRR16, PRUNE2, PSMC2, PSMC3, PSME2, PTGDR, PTGDS, PTGFR, PTPRK, PTPRN2, RAB11B, RAB33A, RAB3A, RAB4B,
RBM3, RNASEK, RND1, RNF220, RNF26, RPUSD1, RTL8A, RTL8B, RTL8C, S100A10, SAE1, SCFD2, SCG5, SDR39U1, SELENOO, SEMA3A, SERPIND1, SERPINF1, SERPING1, SH2D3C, SLC12A7, SLC13A3, SLC13A4, SLC22A2, SLC22A6,
SLC22A8, SLC25A12, SLC25A38, SLC26A7, SLC45A3, SLC47A1, SLC47A2, SLC5A5, SLC6A12, SLC6A13, SLC6A15, SLC6A20, SLITRK1, SMIM26, SMYD2, SMYD4, SNAP47, SND1, SNED1, SORD, SPATA2, SPP1, SPRYD3, SSX2IP, STMN2,
STX12, TACC2, TAGLN, TAP1, TASL, TBL1XR1, TBX15, TCEAL3, TCEAL5, TGFBR3, THBS1, THBS2, THY1, TM4SF1, TMED9, TMEM59L, TMPRSS5, TMSB10, TMUB2, TOMM34, TPI1, TPM2, TPRG1L, TRAPPC9, TRB,
TRBC1, TRBC2, TRIM32, TUSC3, TXNDC5, UACA, UBB, UBC, UBE2E2, VIM, VPS4A, WBP2, WDR83OS, WFIKKN2, WLS, WWP2, YKT6, ZC3H6, ZNF316, ZWINT
